Gene set: Pemoline-833 uM in DMSO-Rat-Primary rat hepatocytes-0.67d
Species: Rattus norvegicus
Database: Enrichr library DrugMatrix
Set type: genes differentially expressed in rat or human cells and tissues after a compound
Resource: https://ntp.niehs.nih.gov/drugmatrix/

Up-regulated or higher (297):
Sms Uso1 Tubb5 Bysl Anxa5 Vdac2 Pon2 Banf1 Cfi Tsen34 Pkdcc Ccng1 Apoc1 Osgin1 Tpp1 Mterf4 Tfrc Cnp Vps36 Ube2j2 Ddx1 Atosb Adam15 Scamp2 Pkp2
Hmga2 Tars1 Eif4a1 C3 Tmem256 Bag3 Cops4 Rhoa Golga7 Lcn2 Tacr1 Pecr Psmc4 Echs1 Rps15 Trap1 Msrb1 Popdc2 Proc Rpl10 Tmem128 Pcbp1 Ube2g2 Ak3 Msmo1
Rbp1 Ccdc51 Rsad2 Sars1 Apoa2 Rarres2 Chmp5 Serpina3c Ptprj Srsf5 Plg Akr1c14 G3bp2 Pigr Canx Sertad1 Dctn5 P4hb Lbp Ldhal1 Tm4sf4 Cnppd1 Sorbs2 Itih4 Timm13
Hsd3b7 Acaa2 Gnai3 Usp5 Sc5d Ttn Perp Pon1 Cldn3 Dohh Gypc Skic8 Ubqln1 Cpq Aldh16a1 Dcakd Chst10 Abhd2 Fth1 Gfer Pnpla2 Tagln Prdx1 Ephx1 Sft2d2
Serp1 Psmb7 Pccb Plbd2 Bsg Selenop Cyp1a2 Ptgr1 Prkci Slc2a9 Rpl23 Mrpl16 Tpm4 Hao2 Pabir1 Ctbp1 Pi4ka Psme2 Tcp1 Selenof Psmd5 Psme4 Dnpep Cks2 Fahd2a
Trim28 Tmem176a Tagln2 Tbca Gstp1 Slc12a7 Kcna2 Fetub Tmem222 Atad1 Gars1 Ppp1cb Mrps23 Serpina3m Lamp2 Glyatl2 Mpp1 Sox4 Aldh3a2 Atp5mc3 Nptxr Arl6ip5 Rnf10 Ywhah Hnrnpa1
Stat3 Cdh1 Psma1 Plpbp Fads1 Pmvk Tram1 Rexo2 Mkln1 C13h1orf115 Hspa8 Adtrp Nipsnap3a Myadm Slc40a1 Serpina3n Cxcl11 Nsdhl Ddi2 Lypla2 Acads Hprt1 Akr1a1 Hadh Stap2
Kdelr1 Plk2 Clcc1 Mapk6 Sypl1 Cp Myh9 Gspt1 Nek9 Plat Nlgn2 Mfge8 C5h1orf174 Psmd13 Psmb10 Taldo1 Glul Gpx2 Arf4 Dstn Cyb5a Rnh1 Akr7a3 Anp32a Smim14
Rrp7a Calm2 Cept1 Tubb4b Ing4 Eif4e2 Txn1 Mgat3 Vdac3 Lurap1l Copb2 Armc10 Iars1 Pgrmc1 Cxcl16 Snw1 Vmp1 Hcfc1r1 Rbbp7 Fam107b Tsku Arfgef1 Ctdsp1 Hmgn1 Clta
Fat1 Slc4a4 Adora3 Ccn2 Vkorc1 Baz1b Slc2a2 Ppm1b Ran Minpp1 Ibsp Cmbl Ssna1 Lsr Ugdh Sdhb Wsb2 Etf1 Acot9 Cul3 Cog3 Glod5 Ninj1 Rbm10 Rnf130
Manba Hp Sec22b Crot Tmem205 Mal2 Abcb11 Sf3b2 Alg5 Nr0b2 Dusp2 Skap2 Mtus1 Zfp688 Mgat4b Ubl3 Gpat4 Ahcy Mpc1 Pacc1 Copa Stx4 Ppp2ca Adss2 Psme3
Emc10 Ctsf Gdi2 Akap4 Pyroxd2 Coq4 Slc38a3 Copg1 Selenbp1 LOC120102456 Cyp2c22 Wdr83os Nr1h3 Dram2 Pfdn1 Srsf11 Nae1 Cd2ap Ldha Sdcbp Mcee Dusp22

Down-regulated or lower (303):
Abcf1, Abhd17c, Acad8, Acta2, Adora1, Ajuba, Alb, Ang, Apoa1, Apoe, Appbp2, Arih1, As3mt, Asgr1, Atf3, Atg101, Atp5f1c, Atp5mc2, Atp5mf, Atp5pb, Atp5po, Atp6ap2, Atp6v0b, Atp6v1c1, Atp6v1f,
Azgp1, Bax, Bckdhb, Bex3, Bms1, Bola1, Bri3, Btg2, Btg3, Bzw1, C1h11orf98, C1qbp, C1s, Ca3, Carhsp1, Ccdc43, Ccnl1, Cd14, Cd276, Cd302, Cdc42, Cdc50a, Cdh17, Cdv3l1, Cebpd,
Cfl1, Churc1, Cisd1, Cisd3, Clk2, Clns1a, Clu, Cog2, Comt, Comtd1, Cops9, Cox5a, Cox7a2l, Cr1l, Creg1, Creld2, Csgalnact2, Cuta, Cxcl9, Cyp1a1, Cyp2c11, Cyp2c6, Cyp2e1, Cyp3a18, Cyp51,
Ddx50, Dennd6a, Desi2, Dmac1, Dnajc15, Dot1l, Dpm2, Dync1i2, Dynll1, Ebpl, Eef1g, Egln1, Eif2s2, Eif3h, Eif4ebp1, Eif5, Elovl1, Emc3, Enpep, Enpp3, Ephx2, Esam, Esd, Fabp1, Fam111a,
Fam120a, Fam162a, Fam216a, Fam32a, Fam98a, Fcgrt, Fkbp11, Fkbp1a, Fnbp4, Ftcd, Gabarap, Gadd45a, Gadd45gip1, Galnt2, Gbe1, Gc, Gnb1, Gnpnat1, Grhpr, Gripap1, Grk2, Grpel1, Gsta2, Gstm1, Gtf2b,
Guk1, Hdhd5, Hmox1, Hspa5, Hspbp1, Hspe1, Irak1, Itih3, Itm2c, Itpa, Jagn1, Jtb, Kansl2, Kdelr2, Pnp, Kti12, Lamtor1, Lmbrd1, LOC120101643, LOC494529, Lrp2, Lrrfip2, Lsm5, Macroh2a1, Maml3,
Man2c1, Manf, Mast4, Mdh2, Mfn2, Mgmt, Mmp14, Mrpl17, Mrpl18, Mrpl27, Mrpl28, Mrps28, Mrps30, Mrps35, Mtarc2, Mtmr11, Naxe, Ndufa3, Ndufa5, Ndufaf8, Ndufb11, Ndufb7, Ndufb8, Nedd8, Neu1,
Nifk, Nme2, Nob1, Nop58, Npc2, Nptn, Nqo1, Nsa2, Nubp1, Nudc, Odf2, Orm1, Osbpl9, Ostf1, Paics, Parp16, Pdcd6ip, Pdia3, Pdlim1, Pdrg1, Pfdn2, Pfdn5, Pgam1, Pgap2, Pgk1,
Pigu, Plaat3, Pnrc1, Pole4, Polr1h, Polr2g, Ppa1, Pqbp1, Prelid1, Prkd2, Psma6, Psmb3, Psmb4, Psmc1, Psmd2, Psmd6, Psme1, Pts, Pum3, Purb, Rab11a, Rab5if, Rack1, Raly, Rasa1,
Rbm8a, Renbp, RGD1561181, RGD1564906, RGD1565157, Rheb, Rnaset2, Rnls, Rpl21, Rpl29, Rpl32, Rpl35a, Rps10, Rps11, Rps17, Rps20, Rps3a, Rps5, Rps8, Rraga, Rsl1d1, S100a10, Sar1b, Scp2, Sdf2l1,
Sec11a, Selenoh, Serpina10, Serping1, Sh3bgr, Shmt2, Slc25a3, Smim26, Snrpel1, Sod1, Sod2, Spp2, Stk10, Stmp1, Stt3b, Sub1, Sult1e1, Sumo3, Tceal9, Tecpr1, Timcc, Timm23, Timm8a1, Tmbim6, Tmed10,
Tmed9, Tmem175, Tmem43, Tmem50a, Tmod3, Tpt1, Trappc6a, Trpm7, Tspan31, Ube2b, Ube2f, Ufsp2, Unc50, Uqcrc2, Uqcrh, Urah, Urod, Utp3, Vps29, Wdfy1, Wdr12, Xpo1, Xylb, Ybx1, Yipf5,
Ypel3, Yrdc, Zfp36l1
